Organism: Rattus norvegicus
Source: Enrichr library DrugMatrix
Set type: genes differentially expressed in rat or human cells and tissues after a compound
Resource: https://ntp.niehs.nih.gov/drugmatrix/

Up-regulated or higher (299):
A2m, Abcb11, Acaa1b, Acadl, Acadm, Acadvl, Acox2, Acsl4, Acss2, Acta2, Acyp1, Adtrp, Ahcy, Aifm1, Akap17a, Akap4, Akr1c14, Alas2, Amfr, Ammecr1l, Ang, Aox1, Apcs, Apoa1, Apoa5,
Apoe, Arl8b, Armc1, As3mt, Ascc2, Asic3, Atp1b1, Atp2b1, Atp5f1a, Atp5mc1, Atp5mc3, Atp6v1c1, Avpr1a, Baat, Babam2, Bach1, Bmal1, Bnip3l, Btf3, Bzw1, C18h18orf32, C1h11orf58, C3, C4bpa, Canx,
Carhsp1, Ccdc126, Ccdc47, Ccdc86, Ccl6, Cd302, Cdc42ep4, Cdc50a, Cdkn1a, Cdo1, Ceacam1, Chka, Chtopl1, Clk4, Cmbl, Cox7b, Cp, Creg1, Crmp1, Ctsl, Cxhxorf38, Cyb5a, Cyp17a1, Cyp1a1, Cyp3a18,
Cyp4f6, Cyp51, Dnajb9, Dnajc3, Dnase1l3, Dohh, Dpyd, Dram2, Dus1l, Dusp2, Eef1b2, Egfr, Ehhadh, Eif2s1, Eif2s2, Eif3g, Eif4a1, Eif4ebp1, Eif5, Emc3, Etfb, F10, Fabp1, Fabp7, Fam111a,
Fam120a, Fbxw5, Fcgrt, Fcna, Fgb, Fmo1, Fmo5, Furin, G6pd, Gabarap, Gars1, Gbe1, Gck, Gckr, Gda, Gdf15, Gnmt, Gpha2, Gsr, Gsta3, Gstt3, Hacl1, Hadh, Hexa, Hmgb1,
Hmgcr, Hmgcs1, Hp, HSD3B, Hspa8, Htra1, Iars1, Idi1, Ifngr1, Ikzf5, Itih3, Itih4, Jkamp, Kcna2, Kdelr1, Kdelr2, Khk, Klkb1, Larp4b, LOC120101643, Lrp1, Lrp6, Lrrc57, Lss, Ltn1,
Lyve1, Manf, Marchf6, Mat1a, Med11, Mpp1, Mrpl15, Mrps35, Mvd, Mxd4, Myh9, Naxe, Nit1, Nit2, Nob1, Nop58, Nr1h4, Nt5m, Nudt4, Orm1, Os9, Osbpl9, Osgin1, P4ha2, Pabir1,
Pah, Pcbp1, Pcf11, Pdia5, Pdrg1, Pecr, Pfkfb1, Pgam1, Pigr, Pitpnb, Pkdcc, Pkp2, Plekhf1, Plg, Pmpca, Pmvk, Pc, Polg2, Popdc2, Ppp4r3a, Prelid1, Proc, Prph, Psma2, Psma5,
Psmb4, Psmd4, Pts, Pttg1ip, Pum3, Pxmp2, R3hdm1, Rab5if, Ran, Rbm8a, Rdh16, RGD1309362, RGD1563521, RGD1565157, Rnaset2, Rnf139, Rnf5, Rpl32, Rpl35a, Rpl6, Rps10, Rps11, Rps19, Rps3a, Rps5,
Rps7-ps20, Rrbp1, Rrp7a, Rsl1d1, S100a9, S100b, Samm50, Sc5d, Sdf2l1, Selenof, Selenop, Serpina3c, Serpina3m, Serpina3n, Sert1, Shmt2, Slc25a33, Slc40a1, Slpi, Smad5, Snw1, Sparc, Spcs3, Sptbn1, Srd5a1,
Srsf11, St3gal6, St6galnac6, Stat3, Strap, Stt3b, Sub1, Sult1e1, Sult2a1, Sumo3, Tacr1, Taf4, Tes, Timm13, Tmcc2, Tmed2, Tmed7, Tmem150a, Tmem205, Tnfrsf9, Tob2, Tollip, Top1, Trap1, Tsku,
Tst, Tuba1b, Txn1, Tyrobp, Uba2, Ube4b, Ubl3, Ubqln1, Ubxn6, Ugdh, UGT1A6, Upb1, Uqcrh, Utp25, Vdac3, Vps51, Vtn, Wfdc2, Ybx1, Ybx3, Ywhag, Zeb1, Zfp189, Zfp469

Down-regulated or lower (301):
Gstm1, Stard10, Macrod1, Cpt1a, Exosc4, Pklr, Slc25a3, Rps15, Tmbim6, Shfl, Nudt7, Gchfr, Rpl10a, Ndufb10, Nr1i2, Wbp2, Coa5, Ugp2, Pi4kb, C1qbp, Serpind1, Cnppd1, Cbs, Pgk1, Cpb2,
Serpina10, Nptxr, Ppp1r3c, Cib1, Ndufv2, Mpc1, Slc25a25, Fetub, Rdh7, Kmo, Vdac2, Cdip1, Jtb, Snrnp25, Hnrnpk, Aif1, Xylb, Scoc, Itgb1, Pyroxd2, Anapc5, Haao, Kank1, Pip5k1c, Ebpl,
Ddc, Gucy1b2, Apoo, Zfp36, Hrg, Rida, Slc22a1, Swi5, Azgp1, Slc38a3, Esd, Degs1, Nsdhl, Immt, Ccs, Echs1, Cfi, LOC120102456, Atp5mc2, Stradb, Rpl12, Ephx1, Adora3, Eef2, Tpt1,
Mgmt, Luc7l2, Ethe1, Atp5f1c, Mtarc1, Ppp2r1b, Ephx2, Hspe1, Zfx, Gmppa, Ndufb8, Rpl39, Cisd1, Csad, Bri3, Cox5a, Lias, Akr1a1, Snx3, Tle5, Cuta, Pon2, Ldha, Abcc6, Nupr1,
Spp2, Sccpdh, Mrpl18, Pfdn5, G6pc1, Bsg, Park7, Pgap6, Fbp1, Tmub1, Cmpk1, Fads1, Ppa1, Acly, Mrps25, Smpd1, Tmem14c, Atp5po, Ei24, Adh4, Uso1, Adipor2, Retsat, Mrps5, Pemt,
Jade1, Ndufa10l1, Fcf1, Grhpr, Ndufa5, Bkgd, Fbxo9, Fahd2a, Cideb, Ugt2b15, Mbl1, Atp5f1d, Clec4f, Depp1, Mgst1, Tmem176a, Slc25a30, Cyp2c22, Cyp3a23-3a1, Peli1, SULT1C1, Havcr1, Farsb, Abat, Dnpep,
Cyp2f4, Ghdc, Tmem39b, Stac3, C13h1orf115, Rcbtb2, Gsap, Urod, Lcat, Nedd8, Insig2, Rarres2, Aldh3a2, Fh, Mrps7, Akr1d1, Cyp2c6, Ankrd46, Pon1, Ak3, Dio1, Ibsp, Rnf19a, Hhex, Atp6v1f,
Mtarc2, Vegfa, Micos10, Pacc1, Hspb3, Steap3, C4bpb, Copb2, Serp1, Nedd4, Stard7, Perp, Cpeb4, Rmnd5a, Slc25a10, Atp6v1h, Urah, Hprt1, G0s2, Sar1b, Lhpp, Eci3, Oaf, Polr2f, Psme4,
Slc39a4, Ovca2, Apoa2, Acp2, Tmem183a, Crym, Rnase4, Scp2, Papolb, Ndufs7, Hikeshi, Txndc12, Tm4sf4, C9, Nr1h3, Sephs2, Rps20, Lamp2, Dpys, Copz1, Stmn1, Asgr1, Pdia4, Mrps23, Lrba,
Dpp7, Dctpp1, Rtl8a, Unc5a, Cth, Pcyt1a, Selenbp1, Fez2, Cpq, Adi1, Acsl1, Hao2, Mrps33, Hsd17b6, Nfe2l2, Dcxr, Ftcd, Tardbp, Cdh1, Atp5pb, Pck1, Pccb, Cope, Atp6v1a, Comt,
Gsta2, Vmp1, LOC100912041, Zfp36l1, RT1-Da, Vrk3, Ndufb5, Anp32a, Apoc1, Slc10a1, Churc1, Mettl3, Akr7a3, Cisd3, Gc, Etf1, Gamt, Tmem256, Fah, Slc22a18, Mpst, Mpnd, Herpud1, Glod5, Tns1,
Msrb1, Fth1, Numb, Cyp2c11, Adh1c, Nme2, Gadd45a, Cxcl12, P4hb, Slc27a2, Sdhb, Ca3, Hsd17b2, Ldhal1, Scn4a, Prdx1, Slco2b1, Txnip, Gys2, Psmb7, Cyp2e1, Ptgr1, Gjb1, Mrfap1, Wdr12,
Gk

Set: Rosiglitazone-10 mg/kg in Corn Oil-Rat-Liver-0.25d
